Gene set: CRCGN015_MCF10A.WT.HP_24H:A14
Species: Homo sapiens
Database: Harmonizome dataset Carcinogenome Chemical Perturbation Carcinogenicity Signatures
Description: 2-amino-5-(5-nitro-2-furyl)-1,3,4-thiadiazole 32.15 um perturbation at 24 h in MCF10A.WT.HP (Carcinogenome)
Set type: small molecule perturbation
Association: gene-small molecule perturbation associations by differential expression of gene following small molecule perturbation
Measurement: gene expression by L1000 assay

Increased expression (20):
- TXNRD1 (thioredoxin reductase 1)
- RELB (RELB proto-oncogene, NF-kB subunit)
- HMOX1 (heme oxygenase 1)
- CXCR4 (C-X-C motif chemokine receptor 4)
- AGL (amylo-alpha-1,6-glucosidase and 4-alpha-glucanotransferase)
- AGR2 (anterior gradient 2, protein disulphide isomerase family member)
- GATA2 (GATA binding protein 2)
- CDPF1 (cysteine rich DPF motif domain containing 1)
- FGFR4 (fibroblast growth factor receptor 4)
- ABCB6 (ATP binding cassette subfamily B member 6 (LAN blood group))
- FOS (Fos proto-oncogene, AP-1 transcription factor subunit)
- GNA15 (G protein subunit alpha 15)
- LSR (lipolysis stimulated lipoprotein receptor)
- PDLIM1 (PDZ and LIM domain 1)
- KEAP1 (kelch like ECH associated protein 1)
- CIAO2B (cytosolic iron-sulfur assembly component 2B)
- SKIC2 (SKI2 subunit of superkiller complex)
- SQSTM1 (sequestosome 1)
- HOXA10 (homeobox A10)
- STK10 (serine/threonine kinase 10)

Decreased expression (21):
- LYPLA1 (lysophospholipase 1)
- VAT1 (vesicle amine transport 1)
- PUF60 (poly(U) binding splicing factor 60)
- TUBB6 (tubulin beta 6 class V)
- LAP3 (leucine aminopeptidase 3)
- CNDP2 (carnosine dipeptidase 2)
- DNAJA3 (DnaJ heat shock protein family (Hsp40) member A3)
- TNIP1 (TNFAIP3 interacting protein 1)
- G3BP1 (G3BP stress granule assembly factor 1)
- BASP1 (brain abundant membrane attached signal protein 1)
- PPIC (peptidylprolyl isomerase C)
- MRPL15 (mitochondrial ribosomal protein L15)
- NR2F6 (nuclear receptor subfamily 2 group F member 6)
- SCRIB (scribble planar cell polarity protein)
- ALDOC (aldolase, fructose-bisphosphate C)
- CLPX (caseinolytic mitochondrial matrix peptidase chaperone subunit X)
- MCM3 (minichromosome maintenance complex component 3)
- HSD11B1 (hydroxysteroid 11-beta dehydrogenase 1)
- LMO2 (LIM domain only 2)
- ORAI3 (ORAI calcium release-activated calcium modulator 3)
- LYPLA1-TCEA1 (LYPLA1-TCEA1 readthrough)
